CRCGN015_MCF10A.WT.HP_24H:J20
Homo sapiens, Harmonizome dataset Carcinogenome Chemical Perturbation Carcinogenicity Signatures

simazine 34.02 um perturbation at 24 h in MCF10A.WT.HP (Carcinogenome)

Set type: small molecule perturbation
Association: gene-small molecule perturbation associations by differential expression of gene following small molecule perturbation
Measurement: gene expression by L1000 assay

Increased expression (2):
NR1H2, BACE2

Decreased expression (8):
SLC25A46, ACOT9, BPHL, MTERF3, CANT1, CDH15, STXBP2, DCK
